BRD-K09337184
Homo sapiens, Harmonizome dataset LINCS L1000 CMAP Chemical Perturbation Consensus Signatures

Set type: small molecule perturbation
Association: gene-small molecule associations by differential expression of gene following small molecule perturbation
Measurement: gene expression by L1000 assay

Increased expression (314):
MSRA, IFNA7, ADGRA3, CLN6, CADM3-AS1, KIR3DL1, DENND2D, RPRM, ZNF835, ADRM1, TSPO2, TRMU, OR2W1, HAO2, IFNA14, SLC47A1, NPBWR2, ARSA, OPHN1, TRAPPC9, ACVR2B-AS1, SPTBN5, KCNJ10, RPL13P5, NALF2,
RPL38, PPIL2, GGT1, RHPN1-AS1, DIPK2B, TJAP1, KIAA0319L, RNASET2, SLC2A4, DGKQ, ZNF507, ST8SIA3, MCHR1, SLC17A7, KRTAP5-8, FAM76A, LHCGR, GGTLC1, PPP1R17, GPR31, DDX27, PYHIN1, CDCP1, NSUN5, IFNB1,
KCNE2, OLA1, KRTAP2-4, CACNA1I, HIP1R, CCHCR1, RPS6KA6, GLB1L2, OR7C2, C1orf35, OR2C1, RPL19, ENOSF1, ART4, TAS2R13, RAB36, CALB2, MYO16, SMO, SMPD2, ATP13A1, PRR14L, CD63, YIPF2, CRHR2,
CBLN1, GGA2, DOC2A, ERCC1, PCDHB1, LUZP4, EML3, TKFC, SPINK4, FAM90A1, BRME1, PPDPF, GRID2, OTUB1, KPNA6, CAMK1, KRTAP4-7, APOL5, B4GALNT1, NXPH3, SNRPD3, PCNX2, B3GALT5, DNAJC4, IFNA21,
TRAF2, TP53TG1, GFRA4, GPR143, HYI, CLCN7, MC3R, LAD1, MMP27, PYCARD, ZCWPW1, CA9, TMEM151B, TGFA, MC5R, BTNL2, CCDC71, DUS1L, PLA2G6, SNRPA, MEFV, POLR1E, DRC4, ZNF76, FOXE3,
SLC25A6, MAST1, LAS1L, COL9A3, DCHS2, KCNV1, COLGALT2, INCENP, PTMA, GRM7, VPS53, ATP8B4, SLC25A42, BTRC, GPLD1, P2RY4, ANGPTL4, BARX1, HPCAL1, NMU, AMHR2, A4GNT, CTBP2, GRM4, ADM2,
TXNRD3, FSHR, EZR, ADTRP, FCGRT, FABP7, NFX1, KRT85, GGT5, RASL10A, CEP250, SLC22A6, B3GALT4, DNAAF8, BMP15, NCR2, SCRT1, PVT1, LIPF, CSNK1G2, SIDT1, CUL9, FZD8, MZT2A, CACNG2,
IFNA10, JHY, TYRP1, CDIP1, AIPL1, STC1, FRZB, SYNGR2, GALC, KCNK7, HRK, PARP6, TAFAZZIN, NLRX1, MED9, DPY19L1P1, LDOC1, DSTYK, CADPS2, ADGRL3, CROCCP3, AVP, FLRT1, MCRS1, KAT2A,
FN3K, LINC00652, MED15, ZNF528, ATXN3L, ADAM11, IFNA4, GYPC, NPAP1, TMEM158, LSR, GJA4, SLC5A2, GJB4, CHRM2, HHLA1, CNR2, USP29, SLC2A9, NKAIN1, FANCG, TRMT2A, GPRIN2, KIR2DL1, ENPEP,
HAL, RNF125, RUSF1, GPR3, ECHDC2, C6orf15, RTL8A, GABBR2, UGT2B28, GAL3ST1, GPRC5D, CA1, RNPEP, TACR1, KLF6, KCNJ9, PPEF2, DRICH1, PTPN18, CNTN2, PLEKHG6, OR7C1, TRPC5, SEC14L3, SNU13,
STOML2, ELOVL1, SCNN1B, SSTR4, SFRP1, SCAND2P, PDE4A, GPRC5A, RGCC, FZD9, POU2F3, ZNF446, CBLIF, HTR1B, ZC3H7B, ANKMY1, SLC6A3, SIGLEC1, ZNF391, TNMD, COL4A5, MGST2, CRYBB1, CLEC4M, GPD1,
STAU1, ABHD17A, POR, PTPA, EEF1A1, PRKAR2A, TBC1D22A, TCTN2, VPS11, UCKL1, CABP5, PABPC1, CDH3, TTC22, TAS2R1, CELF1, KCNQ2, CD5, B3GAT3, SCD5, FASN, ADAT1, FXYD5, CEACAM3, EPX,
CDK16, HDC, VENTXP1, KIR3DL3, COQ4, SLC22A14, ERN1, GPR173, KCTD14, GPR37, CHIA, PFKFB4, SCAMP5, KRT1

Decreased expression (268):
RPS10, RPS18, ADAM12, VGLL3, GLT8D1, AGGF1, PPIA, CCN4, FLRT2, CRNKL1, LMCD1, PCDHA2, HAND1, INTS12, MAVS, PGM3, EIF4G3, RDH11, KRTAP1-1, UIMC1, CASP7, STK3, CDKN2B, CDH11, KIAA0586,
CSNK1G3, BBS7, CETN3, EXD2, GRAMD2B, HAS1, GPX3, ADA, LMO7, SLC30A5, TSLIG3A, IL15, NIN, MAB21L2, MINDY2, DMXL1, CDYL, SLC6A2, IL21R, SLC9D1, NBN, TMOD1, SEM1, LUM, RAB23,
CCN5, PRRC1, ITSN1, HLTF, GOSR1, JCAD, CALD1, CAMKMT, POLR3F, PIK3R1, NAP1L3, GAS1, ABI1, B4GALT4, EXTL2, RAD17, ECM2, POLR3B, WRN, ZNF292, EDIL3, MMD, SYCP1, MFAP3, IFI44,
NUMB, COL5A1, DONSON, CEP162, SGMS1, SPIN1, TAB2, ELF2, FAM30A, PPP1R12A, TCEAL9, TTC33, SHOC2, ENOX2, PJA2, GLMN, GNPDA1, SGCB, HTRA2, RIT1, KCNK2, FER, MED7, GOLPH3L, CLCN1,
YTHDF3, CCDC6, ZNF423, SLC37A1, HOXC6, POU3F4, VPS13B, FNBP1, WFDC8, RPL7A, HOXA1, NEK7, BACE1, LRP6, AFG2B, NAT1, DCAF6, HDAC3, ABITRAM, SLC18A3, UPK1B, ETAA1, EXOC6B, SEC23IP, SMIM7,
DUSP2, TRDMT1, MKKS, ADAMTS2, TNFAIP3, PREPL, E2F8, ARHGAP12, FAM114A2, KIDINS220, PPIP5K2, RBM12B, ANKRD26, RAB11FIP2, ALDH7A1, LRRC32, CLDN16, SERPING1, LRRC15, CSTF3, REEP1, DSG2, MFAP1, PSMB10, TENM4,
TTR, FEZ2, SLC19A2, NPY, MBIP, MEIS1, PNLIP, HOXC4, ANKS1A, STRN3, HCFC2, MYT1L, CLINT1, DOCK4, CREB1, WASF3, METTL18, TMED7, AMACR, TPST1, ALDH18A1, ARL3, HES1, PCF11, SLC25A46,
ANTXR1, PDGFRA, HMMR, IRF4, TMPRSS2, LCP1, INS, NKX6-1, RPP40, NSG2, CAPN7, ITGAV, SMAD6, COBLL1, CEP70, NDUFA5, TMEM267, CRYGC, ADAMTS1, PPP2R2B, OXCT1, VAMP7, ST6GALNAC5, UPF2, LTN1,
PDZRN3, TMEM47, RNF139, DVL3, PKNOX1, ALDH6A1, AKAP4, AOPEP, VBP1, PAPPA, MYO1D, CDC42EP3, WAC, VPS72, ABCA11P, TXNL4B, RPL32, RRAGD, ATXN1, SULF1, TEFM, LTA, SEC24A, MAP4K5, FAT4,
GBP1, PARG, ANKRA2, UBE3C, ACOX1, C22orf31, OLFML2B, ITGA2B, RIOK2, POLR1F, UBE2D1, SLC1A3, PANK3, SLC43A3, EPS15, DENND5A, PKIA, GGPS1, CXCL9, APC, ACTL6A, ACSL1, ZZZ3, SOCS5, DICER1,
PRKD1, POFUT1, TNFAIP1, LAMA2, GLS, DCN, LMO1, HPS5, CRIPT, ANGEL2, HOXB3, CTAG2, CRYAB, FKTN, TSHZ2, AREL1, APPBP2, CPD
